Organism: Homo sapiens
Source: Harmonizome dataset LINCS L1000 CMAP Signatures of Differentially Expressed Genes for Small Molecules
Set type: small molecule perturbation
Association: gene-small molecule associations by differential expression of gene following small molecule perturbation
Measurement: gene expression by L1000 assay

Increased expression (8):
- IGHM (immunoglobulin heavy constant mu)
- IGKV4-1 (immunoglobulin kappa variable 4-1)
- SCGB1D2 (secretoglobin family 1D member 2)
- PPOX (protoporphyrinogen oxidase)
- SLC38A1 (solute carrier family 38 member 1)
- SEMA6A (semaphorin 6A)
- 1060P11.3
- TOX3 (TOX high mobility group box family member 3)

Decreased expression (5):
- CLDN18 (claudin 18)
- HSPD1 (heat shock protein family D (Hsp60) member 1)
- LPL (lipoprotein lipase)
- MSX1 (msh homeobox 1)
- TPM4 (tropomyosin 4)

Gene list: BRD-K14920963_-666_MCF7_6.0_h_10.0_um
